# Cyclin A2 Triggering Good-Prognosis GSE149716 1

Organism: Mus musculus
Source: Enrichr library RNAseq Automatic GEO Signatures Mouse
Set type: genes differentially expressed between conditions of a GEO RNA-seq study

Up-regulated or higher (250):
1700007E05Rik, 5031439G07Rik, 5730507C01Rik, Abcd4, Acot12, Adgrg2, Adrb3, ADSS, Agmat, Agps, Ahcyl, Akr1b8, Aldh2, Aldh3b2, Alyreffm1, Anln, Ano3, Anxa9, Ap1s2, Apoc1, Apoc2, Arhgap11a, Arhgap35, Arhgef17, Asf1b,
Asic1, Atad2, Atf7ip2, Atg9b, Atp6v0e2, Axin2, BC022960, BC055324, Bglap3, Bmi1, Bmp8b, Brca1, Brca2, C77370, C87977, Cadm1, Capg, Cav2, Cavin3, Ccdc88a, Ccnd2, Ccne1, Ccng1, Ccp110, Cdc7,
Cdkn2a, Cenpi, Cep295, CH36-169F23.5, Ckb, Clspn, Cotl1, Cpe, Crip2, Crlf2, Cyp2d9, Cyp2s1, D630023F18Rik, Dcbld2, Ddias, Ddit4l, Defa24, Cit, Diaph3, Dnah2, Dusp22, Dyrk3, E2f7, E2f8, Eda2r,
Elapor2, Elavl2, Emp2, Eomes, Epb41l2, Epdr1, Erc2, Ercc6l, Esco2, Fads3, Fanca, Fat2, Fbln1, Fbxo48, Fer1l4, Fignl1, Fmnl3, Foxm1, Gch1, Gdf15, Get1, Gipc3, Gja1, Glis3, Gm10359,
Gm12251, Gm12252, Gm12671, Gm28136, Gm28819, Gm34583, Gm44821, Gnal, Gpd1, Gprin1, Gpsm2, Grb10, Gspt2, Gstp2, Hfm1, Hmcn2, Htatip2, Idh1, Igf2bp1, Igfbp4, Igsf23, Il1rn, Il3ra, Inka2, Jag2,
Jph1, Khdc1a, Klf7, Knl1, Kntc1, Krt27, Krt79, Lama5, Lamc2, Lce3b, Lrrc8b, Ly6g6c, Maf, Map9, Mdfi, Megf9, Mki67, Ms4a10, Mtap, Mybl1, Mybl2, Myl7, Myo18b, Myo5a, Ncapd3,
Ncapg2, Ndrg4, Neto2, Nfam1, Nid1, Nipal2, Npnt, Nrk, Nsl1, Nup205, Pbk, Pclaf, Pcsk6, Pdx1, Pear1, Pgam1, Pgk1, Phlda3, Piezo1, Pik3r3, Pla2g3, Pla2g7, Plb1, Plekhh2, Pltp,
Pola2, Ppp4r4, Prmt2ip, Proc, Prss16, Prss27, Prss41, Psat1, Ptges, Rab31, Rad18, Ranbp17, Rarb, Rec8, Rrm2, Sass6, Scgb2b20, Sgo2a, Sh3bp1, Sh3kbp1, Sh3pxd2b, Sh3tc2, Sis, Skp2, Slc16a3,
Slc25a4, Slc25a45, Slc25a48, Slc26a7, Slc38a6, Slc7a9, Slit2, Smc2, Spmip3, Sprr1a, Sprr2a3, Sprr2h, Steap4, Stil, Stom, Sult4a1, Suox, Syt8, Me1, Tcf23, Tcf24, Tcf7l1, Tdrp, Tgfbr2, Thpo,
Tiam1, Ticrr, Tkfc, Tlcd2, Tmem184c, Tmem266, Tnni1, Top2a, Tpbg, Tpm2, Trib3, Trim29, Trip13, Ttc21a, Ttc7b, Ttf2, Ttll12, Tulp3, Ulbp1, Rad51, Zcchc3, Zfp365, Zfp809, Zgrf1, Zwilch

Down-regulated or lower (250):
Entpd2 Ntn4 Hsd17b13 Sh2d6 Tamalin Sdc2 Gsdmc2 H2-T10 Gsdmc3 Proser2 Traf3ip3 Thbs1 Hdac11 Ccn1 Pcdhga7 Prlr Ric3 Tcea3 Klrd1 Pdgfd Hmgn3 Fggy Cd74 Hpgds Bend7
Nr1d1 Cyp4f13 Edn2 Alox5 Tmem117 Fut9 Igflr1 Hsd17b8 Grm4 Peg3 Dpyd Aoc1 Sobp Ldb1 Adamts15 Col25a1 Pink1 Fastkd1 Il17re Hoxd3 Svip Dlgap4 Ces1e Rbm38 Ces1d
Gsdmcl2 Coq8a Socs2 Wnk2 Pnpla7 Gsdmc Ppp1r14a Irag2 Hck Sh2d3c Pou6f1 Slc28a2 Sult1a1 Rnf39 Sult1c2 Cyp27a1 Pde8b Zfp54 Pck1 Ldlrad4 Tfeb Ntrk2 Thap3 Dnase1l1 Add3
Matk Rtn4r Tph1 Fam107b Cldn8 Nck1 Thrb Gdpd5 Cacna1e Zfp58 Tmem171 Dclk3 Slco2b1 Krt23 Lfng Cd3e Gal3st2 Adamts16 Rnf186 Zfp747l1 Fbp1 Sox21 Gpr171 Resp18 Mrps31
Spsb2 Rnf113a2 Pcsk1n Slc25a29 H2-T13 Kremen1 Macrod1 Mab21l4 Maml2 Pbld2 Gsdma Gigyf1 Card11 Phf1 Abca3 Xpc Scg5 Cyp4b1 Tfpi Dll1 Fzd3 Ccdc85b Slain1 Kcnh8 Map10
Dock9 Cd200r2 Chga Rapgefl1 Ugt2b5 Cyp2r1 Sirt2 Tsc22d1 Hdac5 Nav1 Jade2 Lipo3 Dhrs3 Rnf166 Itpka RP23-220F20.2 Dgcr6 Fam193b Skap1 Stat5b Slc27a2 Clec2d Limch1 Far2 Runx1
Nr2e3 Vav1 Sec14l1 Tcp11l2 Prox1 Polr1h Pclo Gnpnat1 Pcca Ackr3 Nr4a3 Ccdc107 Apbb1ip Akap8l Tagap Adamts18 Csrp2 Myt1 Fndc5 Rtn4rl1 Bmp1 Grik5 Cyp4v3 Tacc1 Hnf1b
Gngt2 Stx4a Chst12 Amigo2 Msra Clybl Bmp3 Sez6l2 E2f5 Hoxd8 Spaca7 Acta1 Nr4a1 Nek3 Agmo Zfp629 Khk Zfp677 Sh3rf2 Cacna1a Ypel3 Rftn2 Slc6a20a Inpp5d Primpol
Rusc2 Hoxd4 Klrk1 Scara5 Rasgrf2 Slc35e4 Trpm5 Limd2 Aldh6a1 Baiap3 Mylip Dusp5 Eci3 Aspg Plcb2 Sned1 Phldb1 Rcn1 Xcl1 Gsdmc4 Cpm Dio1 Hyi Limk2 Lgr5
Zfp618 Neurod1 Cfap47 H2-T3 Prodh Fam98c Nrn1 Cd3g AI464131 Rhobtb3 Casp12 Card6 Ces2b Boc Cd2 Cul9 Chgb Trac Fam53b Cd247 Septin6 Rasd1 Ccl5 Zmat4 Ebf3

Study: GSE149716
